Benproperine (phosphate)_AsPC-1
Homo sapiens, Harmonizome dataset Tahoe Therapeutics Tahoe 100M Perturbation Atlas

Benproperine (phosphate) perturbation in AsPC-1 cell line (Tahoe Therapeutics)

Set type: drug perturbation
Association: gene-drug perturbation associations by differential expression of gene following drug perturbation
Measurement: gene expression by RNA-seq

Increased expression (100):
F3, DHRS9, MBOAT2, GPRC5A, SLC35F3, ITPRID2, FUT8, NPSR1, FTH1, KLK10, ERO1A, INPP4B, SKAP2, LMO7, GARS1, PGK1, ADAM9, KRT8, SEMA3B, MXD1, SULF2, CNOT2, DIAPH2, CEACAM5, RBPJ,
UBE2H, TMBIM1, PERP, GCNT3, CYP51A1, CD2AP, FERMT1, BZW1, HYCC2, GRB10, SMC3, HSP90AA1, MUC17, RABGAP1L, INPP5D, GBE1, CEACAM6, PTPRK, ATG16L1, LPGAT1, EPS8, TXNRD1, PTK2, ZNF292, QKI,
PDE4D, EGFR, LYZ, NUDT4, SPDYA, CYB5B, NUP58, USP3, PHLDA1, AFTPH, GLS2, WSB1, DPY19L1, INSIG2, IGFBP3, CD55, LIMA1, PEAR1, SLMAP, PPP3CA, PARP8, MCU, CDC42BPA, CD9, VRK2,
ANO1, KCNQ3, YWHAE, HMGA1, DSG3, RREB1, UBE2R2, BAIAP2L1, GULP1, CD164, SLC2A1, EXOC4, ARPC5, SLK, LAMA4, SLC7A11, FDPS, EIF4G3, TIPARP, POU2F1, ZFP36L1, SEMA3A, MAML2, BCL10, SREK1IP1

Decreased expression (100):
NDRG1 ARPC1B ITGA2 ERRFI1 GAPDH RPS2 AKAP12 SMAD3 EFNA5 DOCK5 PLEC SPTBN1 DSG2 LMTK2 ABTB2 MYH9 UBC UACA CDCP1 HSP90B1 SDC4 CAB39 KTN1 ASAP2 ETS1
S100A10 PABPC1 RPS3 DSPP VCL LAMC2 LRRFIP1 ASAP1 RPS8 GOLGA4 RPL26 MYOF HSPA8 CAPN2 RTN4 ITGA6 FLNB CTSB ARHGEF12 HIVEP2 EXT1 RPLP2 CHD1 JMJD1C MYO1E
ARHGAP5 HPCAL1 ZEB1 PRRC2C NPM1 CLIP2 ASPH BCL2L1 SEPTIN9 APLP2 EEF1A1 RPS12 RPL7 EIF1 NT5C3A IPO7 TGM2 TAF1D SAMD4A RPLP1 STAT1 KIF5B ARPC1A TLN1 CORO1C
CEACAM1 STK4 TRIO EIF3A FGD6 KDM3A NAP1L1 B2M WWC1 AGPAT4 TPT1 RUNX1 NUP98 OGA ANO6 MAPK8 CLTC NPC1 MTDH AHNAK CSNK1A1 TUFT1 POLR2A DGKD PCSK5
